Gene set: BRD-K38340366_-666_MCF7_24.0_h_10.0_um
Species: Homo sapiens
Database: Harmonizome dataset LINCS L1000 CMAP Signatures of Differentially Expressed Genes for Small Molecules
Set type: small molecule perturbation
Association: gene-small molecule associations by differential expression of gene following small molecule perturbation
Measurement: gene expression by L1000 assay

Increased expression (39):
FOSL1, H3-3B, TPST2, AMFR, H2BC21, U2AF1, ALB, 1060P11.3, TRD, MT1F, MT1X, TRAC, MAGEA3, RBP1, ANKRD27, XIST, NNMT, TPSB2, CSRP2, AFP, RBP4, CRP, HP, ZNF91, ASAP2,
TPSAB1, ADD3, POLR2I, MT1E, DKK1, EMP3, VCAN, FST, TIMP1, MAGEA6, SDC2, TNNT1, CAV2, H1-2

Decreased expression (79):
- CXCL12 (C-X-C motif chemokine ligand 12)
- GADD45B (growth arrest and DNA damage inducible beta)
- ZWINT (ZW10 interacting kinetochore protein)
- TOP2A (DNA topoisomerase II alpha)
- TGFBR3 (transforming growth factor beta receptor 3)
- TACSTD2 (tumor associated calcium signal transducer 2)
- FXYD3 (FXYD domain containing ion transport regulator 3)
- MSMB (microseminoprotein beta)
- CCN3 (cellular communication network factor 3)
- ANK3 (ankyrin 3)
- SMC2 (structural maintenance of chromosomes 2)
- ELF3 (E74 like ETS transcription factor 3)
- RPS4Y1 (ribosomal protein S4 Y-linked 1)
- TM9SF2 (transmembrane 9 superfamily member 2)
- FIS1 (fission, mitochondrial 1)
- NPY1R (neuropeptide Y receptor Y1)
- GNPDA1 (glucosamine-6-phosphate deaminase 1)
- MELK (maternal embryonic leucine zipper kinase)
- QPCT (glutaminyl-peptide cyclotransferase)
- HOXC6 (homeobox C6)
- ESR1 (estrogen receptor 1)
- ATP1B1 (ATPase Na+/K+ transporting subunit beta 1)
- NET1 (neuroepithelial cell transforming 1)
- TFPI2 (tissue factor pathway inhibitor 2)
- PTGES (prostaglandin E synthase)
- AQP3 (aquaporin 3 (Gill blood group))
- TPD52L1 (TPD52 like 1)
- HSPH1 (heat shock protein family H (Hsp110) member 1)
- RETREG1 (reticulophagy regulator 1)
- TSPAN6 (tetraspanin 6)
- NR2F2 (nuclear receptor subfamily 2 group F member 2)
- TCIM (transcriptional and immune response regulator)
- RNASE4 (ribonuclease A family member 4)
- TSPAN8 (tetraspanin 8)
- UBE2C (ubiquitin conjugating enzyme E2 C)
- BHLHE41 (basic helix-loop-helix family member e41)
- TXNDC9 (thioredoxin domain containing 9)
- XBP1 (X-box binding protein 1)
- UBE2A (ubiquitin conjugating enzyme E2 A)
- WEE1 (WEE1 G2 checkpoint kinase)
- MSH6 (mutS homolog 6)
- TMEM135 (transmembrane protein 135)
- C7 (complement C7)
- SOX4 (SRY-box transcription factor 4)
- GATA3 (GATA binding protein 3)
- PCNA (proliferating cell nuclear antigen)
- AHR (aryl hydrocarbon receptor)
- TOPBP1 (DNA topoisomerase II binding protein 1)
- FOSL2 (FOS like 2, AP-1 transcription factor subunit)
- CYP1B1 (cytochrome P450 family 1 subfamily B member 1)
- HES1 (hes family bHLH transcription factor 1)
- FXYD2 (FXYD domain containing ion transport regulator 2)
- RRM2 (ribonucleotide reductase regulatory subunit M2)
- PCLAF (PCNA clamp associated factor)
- PRSS23 (serine protease 23)
- ALDH3A1 (aldehyde dehydrogenase 3 family member A1)
- UCP2 (uncoupling protein 2)
- SLC16A4 (solute carrier family 16 member 4)
- DDR1 (discoidin domain receptor tyrosine kinase 1)
- PRSS8 (serine protease 8)
- SPDEF (SAM pointed domain containing ETS transcription factor)
- TMED10 (transmembrane p24 trafficking protein 10)
- ERBB3 (erb-b2 receptor tyrosine kinase 3)
- VLDLR (very low density lipoprotein receptor)
- AGR2 (anterior gradient 2, protein disulphide isomerase family member)
- SLC19A2 (solute carrier family 19 member 2)
- ABCG2 (ATP binding cassette subfamily G member 2 (JR blood group))
- RBM47 (RNA binding motif protein 47)
- SLC27A2 (solute carrier family 27 member 2)
- DNAJB1 (DnaJ heat shock protein family (Hsp40) member B1)
- CDK1 (cyclin dependent kinase 1)
- GREB1 (growth regulating estrogen receptor binding 1)
- RNF167 (ring finger protein 167)
- SELENOP (selenoprotein P)
- TOMM70 (translocase of outer mitochondrial membrane 70)
- TFAP2C (transcription factor AP-2 gamma)
- DTL (denticleless E3 ubiquitin protein ligase adapter)
- WFDC2 (WAP four-disulfide core domain 2)
- SCGB1A1 (secretoglobin family 1A member 1)
